Organism: Homo sapiens
Source: Enrichr library LINCS L1000 Chem Pert
Set type: genes differentially expressed after treatment with a drug or compound
Resource: https://clue.io/

Up-regulated or higher (20):
- GINS3 (GINS complex subunit 3)
- ADAM28 (ADAM metallopeptidase domain 28)
- HSPH1 (heat shock protein family H (Hsp110) member 1)
- BLOC1S1 (biogenesis of lysosomal organelles complex 1 subunit 1)
- AZI2 (5-azacytidine induced 2)
- ABCA5 (ATP binding cassette subfamily A member 5)
- CCDC92 (coiled-coil domain containing 92)
- CLEC4M (C-type lectin domain family 4 member M)
- BLNK (B cell linker)
- SPAG7 (sperm associated antigen 7)
- ART3 (ADP-ribosyltransferase 3 (inactive))
- ERG28 (ergosterol biosynthesis 28 homolog)
- GZMK (granzyme K)
- HESX1 (HESX homeobox 1)
- H4C4 (H4 clustered histone 4)
- EMILIN1 (elastin microfibril interfacer 1)
- DYNC1LI2 (dynein cytoplasmic 1 light intermediate chain 2)
- HEMK1 (HemK methyltransferase 1, mitochondrial release factors N(5)-glutamine)
- MELK (maternal embryonic leucine zipper kinase)
- C5 (complement C5)

Down-regulated or lower (15):
NOTCH1, KCND3, ABCC6, MYC, CBFA2T2, TNPO2, KLK13, PGGT1B, CLCN7, RPAIN, IFNA14, ITCH, IER3IP1, HMOX1, BATF

Set: CPC008 VCAP 6H-ncgc00167094-01-10.0
